Set: LJP008 HA1E 24H-Y-27632-10
Species: Homo sapiens
Database: Enrichr library LINCS L1000 Chem Pert
Set type: genes differentially expressed after treatment with a drug or compound
Resource: https://clue.io/

Up-regulated or higher (35):
ABCA8 ABHD4 ABLIM1 ACKR3 AREG CAV1 CCNE2 CITED2 CRELD2 DHFR GPX3 HOXC6 IFI27 IFI44L KRT23 MB NEB NRP1 PAN2 PCLAF PIGB PIK3R1 RSRP1 SCGB2A2 SDF2L1
SH3BGRL SLC26A2 SLPI SRSF7 TCTA TMSB15A TMT1A TRPM4 TTN ZNF274

Down-regulated or lower (19):
BACE2 CALB1 POMP CFLAR INSIG1 CXCL9 JMJD6 XPO7 SERPINE1 DSP CPD SINHCAF IGHM EIF5A CEMIP SPRED2 TFRC POLR1D SERPINB1
